# A549 FASUDIL 1ΜM 72H

Organism: Homo sapiens
Source: Enrichr library Sciplex Drug Perturbation Signatures 2025
Set type: genes differentially expressed after treatment with a drug or compound
Resource: https://jaspar.elixir.no/

Up-regulated or higher (500):
NAPEPLD, MGLL, LGMN, SFTPA2, WNK1, COL4A5, TMC5, DSCAML1, SLC6A4, EYA3, KYNU, GATAD1, GCNT2, URI1, TM9SF3, LIMD1, AVL9, PON2, BTF3L4, PATJ, PAPSS2, THRAP3, ANO6, ITFG2, CEP112,
MAST4, WDR7, RPS6KA3, YAF2, CDC42BPA, SUCO, TRA2A, CNTN1, PTPRA, RAPH1, PSEN1, SCAF8, SYCP2L, AHCYL2, TRAPPC9, RARS1, KLHL24, ABCC3, TAOK1, ENAH, METTL16, ARID1B, MYEOV, ZDHHC20, NIPBL,
BMPR1A, MTA3, AP1G1, PTBP3, PRKAA1, ZNF33A, CYB5B, ETF1, SOX4, CYSTM1, DYNC2I1, LPP, CCSER2, KPNA1, NRAS, NCOA3, AVIL, CPLANE1, ZNF704, PAPPA, RABGAP1, WDFY1, GABARAPL1, MDM2, STAMBP,
BMPR1B, AKAP12, AGO3, CASK, TAOK3, YIPF4, PCDHB16, ZNF638, CDON, PLIN4, CP, ARID2, LLGL2, TLK1, MACROD2, DENND4C, TTC19, KMT2E, RNASE12, SRSF11, WDR35, CUX1, WIPF1, SUMF1, ARFGEF3,
PPP2R5C, PRPF3, TFPI, TMC7, NVL, NPLOC4, CDK19, PPP3CB, QRICH1, BAZ2B, ERN1, EPS8, TULP3, CPEB1, FNDC3B, TRIO, STRN3, GOLGA3, LDLRAD4, XIAP, ERBB3, SERINC1, LRRFIP1, ANKRD44, HNRNPLL,
BCAS1, SFXN5, SYNGAP1, BLTP3A, MAML3, ADGRV1, ARHGAP12, TSPAN14, HIF1A, ZSWIM7, USP8, SLC44A1, MFHAS1, EML4, LRMDA, LRRFIP2, NTN4, USP9X, TMOD3, SH3D19, NFX1, FBXL17, EFR3A, TTC28, HIPK3,
WWP1, KLF7, ZMYM2, LITAF, ST7L, P3H2, SNX4, ANGEL2, FCGBP, ELOF1, THSD4, SLC30A5, WIPF2, LIPH, EDARADD, AKT3, SLC4A7, ETNK1, REEP3, TACC2, TJP1, FCHSD2, AKAP9, PM20D1, SHLD1,
DSCAM, CYP24A1, RO60, ETFA, SLC39A11, ANKS1A, HDAC9, CCDC91, RC3H2, MRPL13, WDR45B, TXNDC11, VRK2, RBPMS, SETX, NCOA6, TM4SF20, ZFC3H1, ARHGEF28, RICTOR, ZNF827, MRTFB, SPAG9, PTPN12, HM13,
GULP1, AGFG1, MEF2A, PHLPP1, FGG, DPEP2, ARHGAP26, TBC1D8, DOCK4, ITCH, PRKD2, IGBP1, CEP350, LIMS1, IGF2BP2, TMEM165, PHLPP2, ARHGAP42, SNX9, EXOC2, TNRC18, SHTN1, SYT1, GBE1, GAB2,
HEATR5A, RHOBTB1, HGSNAT, APP, SPACA6, TANC2, ANK3, EVA1C, SHANK2, TOM1L2, UBE2H, GLG1, NFE2L2, COG1, BNIP2, ST8SIA4, KMT5B, GCN1, ESYT2, VCAN, FN1, MFF, PLCB4, ATXN2, ARHGAP17,
OPTN, NFIB, COL5A2, MAPK1IP1L, GPCPD1, RAB11FIP1, KIF3A, EMC8, BPTF, FANCL, USP53, HIP1, AKR1B1, RELB, PACS1, KCTD9, MARCHF7, FLVCR1, MKLN1, OGA, PALLD, TTC3, KANK1, GLS2, RAB2A,
FAM107B, ADGRG6, SLC23A1, RB1CC1, BCAS3, PSD3, ARIH1, RPL12, LMBR1, KLHL5, BCL2L1, TMEM65, COQ10B, LPGAT1, DKK1, CST1, TMEM156, C1RL, MTHFD1L, EPB41, CFLAR, PLCB1, RRBP1, RHPN2, ZNF148,
GFPT1, PCNX1, EPS15, OLA1, EFNA5, RPS6, SLC22A23, GEN1, ZMYM5, NEDD4, COL4A4, MAPK8, NCOA2, CYP20A1, TNRC6B, SUSD1, DRC8, CRK, GDF15, CNKSR2, TRPC4AP, PRKRA, PLA2G4A, TCAF1, SEPTIN9,
DSTN, GIGYF2, TMEM135, SYTL2, CTDSPL, ZNRF1, POC1B, PHF21A, PHC3, SVIL, OSBPL9, KDM6A, EEF2, GNAS, FBXL5, MAP2K4, SYNJ2BP, BRD10, GOSR1, ZBTB20, RIPK1, CDC42BPB, LGSN, FGD6, PLAUR,
MTHFD2, BRD4, TCEA1, DNAH14, UBE2E3, PCED1B, TP63, ZFAND3, ITGB5, DPYD, PCDH9, SIRT2, PTGR1, PI4KA, THSD7A, SLC33A1, SREBF2, ENSA, AREG, PDLIM5, KCNK1, SPPL3, RAB1A, FAM168B, DNAAF9,
TXNRD1, ZYG11B, TBC1D32, ANKRD11, PSMD1, USP36, FGB, SLC22A3, CRIM1, TTC39B, LURAP1L, MUC5B, SLC25A21, MAP3K2, ZSWIM6, LIMCH1, MTR, SQSTM1, GTF3C2, NR3C1, PPP6R2, DARS1, SCMH1, CDK13, IL6ST,
PPP6C, GGA2, TNFSF15, GCLM, BDP1, LHFPL2, ATXN3, DCAF1, WDR44, NFAT5, UBR5, CRTC3, UBP1, PTPN4, REV3L, CNTNAP3, AQR, CHD9, ALCAM, PLEKHH2, LRPPRC, BCL11B, JAK1, RNF145, IGF2BP3,
TUBA1C, USP33, ATOSA, TPST1, SIN3A, TBC1D14, PAN3, AKAP13, AAK1, GOLM1, GCC2, RERE, AUTS2, NFKB1, LARP4, PHACTR2, MFSD8, RBM39, FNDC3A, NRG1, RFX3, PDK4, FILIP1, MBNL1, NBEAL1,
CSTPP1, CNTNAP3B, DCAF10, OPHN1, PRPF8, CYTH3, FAF2, EEPD1, NOSTRIN, YLPM1, CD63, SCFD1, STAT5B, RNF19A, SKIL, ABCC4, ZEB1, CACNA1D, IRAK2, RBM6, SRSF4, PAQR5, STXBP5, TESC, SETD7,
SHLD2, ATRX, BMP6, EIF4G3, MYO9A, TMEM205, ARHGAP5, PTBP2, SLC38A2, PTPRK, ATXN10, IP6K2, UNC13A, LARP1B, CAMKK1, BICC1, ZFAND6, TAF2, DST, KDSR, SLC16A1, USP47, HDAC5, ZNF207, TMEM245

Down-regulated or lower (500):
ABCC1, ABR, ABTB3, ACLY, ACTG1, ACTN4, ACYP2, AFG2A, AFTPH, AGAP1, AGR2, AGTPBP1, AK1, AKAP8L, AKR1B10, AKR1C1, AKR1C2, AKR1C3, ALDH1A1, ALDH3A1, ANKH, ANP32A, ANXA1, ANXA2, ANXA4,
AP2S1, ARHGAP11B, ARHGAP32, ARHGDIA, ARID4B, ARL6IP1, ASAP2, ASCC3, ASH1L, ASPH, ASPM, ASTN2, ATAD2, ATP13A3, ATP1A4, ATP1B3, ATP5MC1, ATP6V0E1, ATXN7L1, AUP1, B4GALT1, BAZ1B, BCAP31, BLTP1, BRCA1,
BRCA2, BRI3BP, BRIP1, BSG, BTAF1, BTBD1, CA12, CAMK2D, CAMK2G, CAPNS1, CAPZB, CARMIL1, CASP8AP2, CAVIN1, CBX5, CCAR1, CCDC137, CCDC138, CCNI, CCT2, CCT5, CCT7, CD81, CDC5L, CDK5RAP2,
CDK6, CEACAM6, CELSR1, CENPF, CENPP, CEP128, CFH, CHCHD3, CHD1, CHD3, CHLSN, CKAP4, CKAP5, CKS2, CLASP1, CLASP2, CLDN2, CLSPN, CLU, CMC1, COG5, COP1, CORO1C, CORO2A, COX6B1,
COX8A, CTBP2, CTNNB1, CTPS2, CTSD, CYFIP1, CYP4F11, DCBLD2, DENND6A, DGLUCY, DHDDS, DIAPH3, DLG5, DLGAP5, DNAJA1, DNAJC5, DNMT1, DOCK10, DPYSL2, DROSHA, DSG2, DSPP, DYRK1A, EIF4B, EIF4G1,
EIF5AL1, EIPR1, ELL2, ENO1, EP300, EPAS1, EPB41L1, EPHX1, EPRS1, ERC1, ERC2, EXOC1, EYA4, FADS2, FAM135A, FAM13A, FANCA, FANCD2, FANCI, FANCM, FBH1, FKBP1A, FLNA, FLNB, FMN1,
FMNL2, FOXK2, FSTL4, FTH1, FTL, GABRB3, GALNT10, GALNT15, GAPDH, GCLC, GLIS3, GMDS, GNPDA1, GPAA1, GPATCH8, GPBP1L1, GPR135, GPX2, GRAMD1B, GRB2, GRIN2B, GSK3B, GTF2IRD1, H1-10, H4C3,
HACD3, HADHA, HDHD3, HMGB1, HNRNPH1, HNRNPU, HNRNPUL1, HSP90AA1, HSP90AB1, HSP90B1, HSPA4, HSPD1, HSPG2, IDH1, IGF1R, IGF2BP1, IGF2R, IGFBP4, IKBIP, IMMP2L, INPP4B, IQCB1, IQGAP1, IQGAP2, ITGA3,
ITGB1, ITPRID2, IWS1, JAG1, KANSL1, KATNBL1, KDELR1, KDM2A, KIAA1958, KIF13B, KIF14, KIF4A, KIF5B, KLF5, KLHDC10, KLHL28, KMT2A, KNL1, KPNA2, KPNB1, KRT18, KRT7, KRT8, KRT81, KTN1,
LAMA5, LARP1, LDHA, LDLR, LGALS3BP, LMNA, LMNB1, LRBA, MACROD1, MAP2K6, MAP3K1, MAP3K14, MAP4, MARK3, MCM10, MCM4, MEIS2, MGST1, MIS18BP1, MKI67, MLEC, MLLT10, MLLT3, MMS22L, MPDU1,
MPG, MPRIP, MRPS34, MSI2, MTHFD1, MUSK, MYLK, MYO1E, MYO5A, MYOF, NBDY, NCAPD2, NCEH1, NEIL3, NFATC2IP, NFATC3, NFIA, NHSL1, NIBAN2, NLK, NMRAL1, NOC2L, NOP58, NPM1, NR6A1,
NRCAM, NRP1, NSMCE2, NTS, NUCB1, NUCKS1, NUDC, NUMA1, NUP155, NUP98, OPA3, ORC3, OSMR, PA2G4, PARD3, PARK7, PARN, PAWR, PBK, PBX3, PCNA, PCNX2, PCSK5, PCYOX1, PDE10A,
PDE3A, PDE4B, PDE4D, PDE7A, PDE7B, PDE8A, PDIA3, PDIA5, PDXK, PFN1, PHB2, PHF20, PHIP, PHPT1, PIR, PKM, PLCH1, PLEC, PLEKHA5, PLEKHA6, PLOD3, POLA1, POLA2, POLG2, POLK,
POLR1A, POLR2L, POLR3A, POTEF, PPA1, PPM1G, PPP1R12B, PPP6R3, PRC1, PRDX1, PRELID2, PRICKLE2, PRKCA, PRKCE, PRKDC, PRRC2C, PSMB7, PSMC4, PSMF1, PTGES3, PTMS, PTPRG, PUM3, PUS7, R3HDM1,
R3HDM2, RAB10, RABL6, RAD18, RAD51B, RAD54L2, RANBP17, RASA2, RASAL2, RB1, RBL1, RBM15, RBM26, RDH11, RDX, RECQL, REPS1, RFWD3, RHOC, RHOT1, RNF213, RNGTT, ROCK2, RPL11, RPL18,
RPL19, RPL23, RPL23A, RPL32, RPL35, RPL38, RPL4, RPLP0, RPLP1, RPN2, RPRD2, RPS11, RPS14, RPS2, RPS24, RPS3, RPS8, RSL1D1, RSRC1, RTN4, RTTN, S100A10, S100A6, SAE1, SCAPER,
SCFD2, SDC1, SEC11A, SERBP1, SETD2, SFT2D2, SIL1, SLC12A2, SLC2A1, SLC30A9, SLC35F2, SLC3A2, SLC45A4, SLC7A5, SLC9A2, SLTM, SLX4IP, SMARCC2, SMC4, SMG1, SMIM44, SNX5, SOCS5, SPATS2, SPG11,
SPSB1, SPTBN1, SPTLC2, SRC, SRGAP1, SRGAP2, SRPK1, STAG2, STAU2, SUCLG2, SUMO1, SYNE2, TADA2A, TAGLN2, TATDN1, TBC1D4, TBCD, TCF12, TCF7L2, TCOF1, TEAD1, TFAP2A, TFCP2, TFDP2, TKT,
TLN2, TMBIM6, TMEM120B, TMPO, TMSB10, TOP2A, TP53, TPI1, TPM3, TPM4, TPR, TPX2, TRAK1, TRAM2, TRIM28, TRIP12, TUBA1B, TUBB, TUFM, TXNDC12, UACA, UBA52, UBB, UBC, UBE2E2,
UBL4A, UBTF, USP48, VCL, VCP, VDAC2, VOPP1, VPS35L, VPS72, WDHD1, WWC1, XBP1, XPO1, XRCC3, YWHAB, YWHAE, YWHAZ, ZBTB38, ZC3H3, ZC3HAV1, ZNF609, ZNF75A, ZNFX1, ZNRF3, ZRANB3
